Organism: Rattus norvegicus
Source: Enrichr library DrugMatrix
Set type: genes differentially expressed in rat or human cells and tissues after a compound
Resource: https://ntp.niehs.nih.gov/drugmatrix/

Up-regulated or higher (297):
Hmgn1, Ptpn11, Serpina3c, Ptrh2, Egln1, Mtpn, Arl6ip5, Txndc12, Adss2, Lamp1, Paox, P4hb, Sec11a, Mrfap1, Tsku, Pgk1, Hip1r, Kdelr2, Abcc2, Spp2, Tmed7, Zfp638, Serpinb9, Dsp, Pdia4,
Tardbp, Ndfip1, Gpx2, Mfn2, Prdx1, Rmnd5a, Lsr, C1qbp, RGD1565157, Tsen15, Slc25a3, Mst1, Selenoi, Skap2, Pdcd6, Zfp598, Wdr83os, Sc5d, Plpp5, Tram1, Tcp1, Comt, Tnfaip1, Gpnmb, Epcam,
Dot1l, Lypla2, Fkbp1a, Hspe1, Cdh1, Thap3, Bag3, Cltc, Slc38a2, Fnbp4, Cyp3a23-3a1, Ephx1, Cxcl16, Carhsp1, Prps1, Eif4g2, Akr7a3, Fam98a, Hbp1, Pdcd6ip, Ankrd13c, Pgam1, Asic3, Pgrmc1, Ybx3,
Fam107b, Gstp1, HIAT1, Cnih4, Cisd1, Itpa, Tmed2, Usp18, Plk2, Cyp2e1, Nme2, Tmem128, Zc3h15-ps3, Pex5, Cnppd1, Rmi1, Cyp2c22, Mrps7, Rbbp6, Wsb2, Klf6, Dennd5a, Phb2, Os9, Tmem254,
Tprg1l, Slc31a2, Plin3, Psme1, Sypl1, Rnpep, Irak1, Sf3b3, Ndel1, Mterf4, Cycs, Cxcl11, Gnpnat1, Tgoln2, Cd14, C17h6orf62-ps1, Gtf2h5, Armc10, Fetub, Ivns1abp, Rpl29, Pdia3, Pon2, Selenof, Tdrd7,
Fam111a, Npm1, Yrdc, Trim28, Nqo1, Jkamp, Iars1, Dhrs1, Hrg, Tbce, Vdac3, Rpl39, Ttc19, Hspa4, Hnrnpm, Prkci, Rps10, Gar1, Pabir1, Cib1, Bzw1, Atp5po, Jade1, Rbbp7, Ppp2ca,
Dram2, Gstm1, Swi5, Ppif, Rad23b, Ndufb5, Churc1, Pkp2, Zfp219, Eif2s2, C1h11orf58, Uqcrh, Ccdc47, Prpf39, Psmd2, Golga7, Chmp5, Ccng1, Timcc, Mxd4, Glod5, Wdr12, Sec23b, Copa, Snx3,
Immt, Nploc4, Glul, Srsf11, Litaf, Cox5a, Havcr1, Polr2g, Tmed9, Cdipt, Eif4e2, Fth1, Atp6ap2, Stradb, Ran, Fn1, Hspb8, Rab6a, Tubb5, Txndc15, Erlin1, Tm9sf2, Rpl32, Cfl1, Rnh1,
Ubl3, Nedd4, Calm2, Ciao2b, Emc10, Jtb, Sdcbp, Rnase4, Gars1, Atosb, Spcs3, Osgin1, Ppp1cb, Tgif1, Hspa8, Lig4, Tjp1, Snx6, Lsm5, Rps17, Psmc1, Klc1, Prr13, RGD1561181, Usp5,
Sumo3, Sertad2, Ube2j2, Myh9, Actl6a, Ppp2r1b, Arl2bp, Dstn, Snx2, Mapk6, Clta, LOC103690178, Aldh3a2, Gabarap, Sod2, Atic, Tmem183a, Ei24, Polr2f, Dusp3, Hspa5, Tmem256, Actr10, Impact, Acaa2,
Dpm2, Kpna3, Zwint, Ltap1, Parl, Timm10, Pten, Snrpel1, Psmd5, Atp5mc1, Phlda3, Rbis, Atp5f1a, Plpp2, Eef1b2, Gsta2, Npepl1, Osbpl9, Rbm3, Banf1, Tceal9, Sephs2, Mrps33, Popdc2, Vps36,
Zfp330, Ppa1, Srxn1, Rps6, Vps72, Pacc1, Minpp1, Mrpl16, Ldha, Fem1b, Stap2, Acly, Rheb, Nifk, Usp14, Lgals3, Tuba1b, Pip4p2, Mgat4b, Get4, Gpat4, Srm

Down-regulated or lower (303):
Rab5if, Nek9, Sult1a1, Ssr2, Cp, Park7, Depp1, Sult1e1, Azi2, Eif2s1, Dusp22, Acsl4, Fbl, Ninj1, Tmbim6, Mrpl41, Prelid1, Hbs1l, Ebpl, Hmox1, C1qa, Vamp5, Cdc50a, Asgr1, Mrpl9,
Dnajc3, Id3, Cnn3, Glmp, Acadl, Nipsnap1, Txn1, Cxxc5, Tubb4b, Ubxn6, Cd74, Pdlim1, Serpina3n, G0s2, C9, Ndufs2, Akr1a1, Washc3, C1qb, Pkdcc, Apoc1, Mrpl43, Creld2, Pcca, Ccl2,
Atp6v1c1, Cavin3, Rhoc, Sod1, Slc2a1, A2m, Ugp2, Hcfc1r1, LOC120101643, Dio3, Tgm2, Manba, Cyp51, Trappc1, Psmb9, Upb1, Mal2, Ppp2cb, Mrps23, Slc4a4, Tagln2, Decr1, Ndufb8, Hnrnpk, Tmem14c,
Rarres2, Psmb10, P4ha2, Macir, Anp32a, Psme4, Gfer, Rab11a, Gsta3, Degs1, RGD1564906, Alb, Serpina10, LOC100125365, Adm, Wbp2, Tmem205, Trap1, Rexo2, Ttc1, Paics, Uxt, Psmb3, Tpt1, Sqor,
Apcs, Adh1c, Zfp36l1, Slc39a4, Slc40a1, Cyp26b1, Ifrd1, RT1-Da, Selenbp1, Ttn, Map2k5, Bckdhb, Lhpp, Mtarc2, C18h18orf32, Rps19, Cops4, Itih3, Bcap31, Tagln, Bri3, Psma1, Tes, Pecr, Agrn,
Rtl8a, Chtopl1, Mgst1, Mif, Rpl23, Lcn2, Pah, Rbp1, Ilk, Copz1, Reln, Serping1, Pkig, Anapc11, Eif3g, Samm50, Nptxr, Dnase2b, Dohh, Tbca, Stbd1, Msmo1, Rps15, Adtrp, Gmppa,
Rpl10, Dst, Haao, Gc, Ndufa5, Mrpl10, Sorbs2, Atp5f1c, Mpnd, Msrb1, Cstb, Nit1, Trir, Timm13, C4bpa, Gclc, Zc3h7a, Mrps14, Kcna2, Puf60, Nap1l4, Rnls, Acta1, Araf, Pgap6,
Vdac2, Eif4ebp1, Pdk1, Bsg, Orm1, Lage3, Rps20, Sf3b2, Serpina3m, Med1, Mgmt, Proc, Znrf1, Psmd4, Abcb6, Apoa1, Cideb, Itm2c, Rps8, Rdh11, Tsc22d1, Ywhah, Alcam, Cops9, Lrpap1,
Tspan31, Plaat3, Atp5f1d, Mpc1, Srsf5, Atp5mc3, C4bpb, F10, Psma2, Fndc3b, Uap1l1, Cxcl1, Ctnnbl1, Rps5, Cuta, Arpc1a, Use1, Cd302, Pawr, Fgb, Retsat, Eif5, Psmc2, Tst, Pnrc1,
Acta2, Plbd2, Yipf5, Cyp2c6, Fkbp11, Usp3, Gbe1, Dnpep, Adora3, Mrps35, Canx, Tmem147, Dnaja2, Palm2akap2, Grhpr, Prkd3, Pfdn5, Rraga, Cpq, Ccl6, Mfge8, Erp29, Wdr18, Grpel1, Acy1,
Ugdh, Ldhal1, Zfand6, Dpagt1, Khk, Uqcc2, Suclg1, Arl8b, Cd63, Tmem176a, Rpl12, Cxcl9, Eif4a1, Inhbe, Enpp3, Pdlim5, Kdelr1, Cebpd, C1qc, Gda, Hmga2, Bcas2, S100a16, Comtd1, Azgp1,
Ppp1ca, Abcb11, Tyrobp, Sdf2l1, Sert1, Adi1, C13h1orf115, Pxmp2, Ubqln1, Ca3, Selenop, Creg1, Smad5, Psma4, Cyb5a, Rcl1, Gamt, UGT1A6, Wbp1l, Vtn, Tmem222, Apoe, Cmss1, Tm4sf4, Wdr1,
Bola1, Aifm1, Lyplal1

Gene set: Busulfan-500 uM in DMSO-Rat-Primary rat hepatocytes-0.67d
